Organism: Homo sapiens
Source: Enrichr library LINCS L1000 Chem Pert Consensus Sigs
Set type: genes differentially expressed after treatment with a drug or compound
Resource: https://maayanlab.cloud/sigcom-lincs/#/Download

Up-regulated or higher (245):
CD55 TACC1 INHBA TRMT2B MLLT3 RPS6KA5 NCF4 NEDD9 ESF1 MXRA7 PDZD2 EPCAM DEPTOR SCG5 SMCO4 SLC11A2 EGFL6 IRS2 SERPINI1 HERC5 PRF1 FKBP11 INTS6 PDGFRL KCNE4
TIMM9 REXO2 MRPL19 RARRES2 TIMM8B SLC2A1 SLC39A14 ADGRE2 GLS MICAL2 ATIC COQ8A IRF7 ERMP1 CCND2 ADO GINS1 SLC1A4 LILRB2 HSD17B6 CD52 RGS2 GDF15 RAB15 PSMB9
CAP2 ATP5F1E AHSA1 MFAP3L IFITM3 TNFAIP6 NEK3 SORL1 RPP40 PIN1 EPB41L4B TAP1 FUT8 HLA-DPB1 PPM1H TUFT1 GNAS THBS2 TGDS CEMIP SLC38A1 RNF43 PPP1R9A TTC39A HSPA6
CLDN3 PIP5K1B COL11A1 PAK1 HACL2 NXN LCK WIPI1 TGFB3 CRNKL1 GNLY STAT4 ISOC1 TMEM158 AUTS2 PIK3C2B ASS1 UBE2C KRT18 MTHFD1 HOXB2 ATP5MG ZW10 PCP4 HSPA2
TRAF5 LSP1 STK38L LAMP5 UGP2 HLA-DPA1 MFHAS1 CD8A MBP POGLUT2 JMJD6 BOLA1 NOP56 IMPA2 NDUFB1 S100A6 SIRT1 PRSS3 PLBD1 AREG CDYL RRBP1 MAP7 PFKL KLHDC2
GAB2 WT1 DAAM1 CXCL14 GAL RSF1 IFIT1 HOMER1 CD9 TLK2 DENND5A SOCS1 SCUBE2 LGALS8 PLEKHG3 SLC19A1 PTGIS PGGHG GZMB LRRC15 RBPMS FILIP1L TXNIP LST1 COL10A1
RSAD2 IL32 MAP2K4 NARS2 NFE2L3 PRKCQ ASPN ENPP1 CDC20 PPBP NFE2 SEMA4D LRIG1 IFIT3 PLXNC1 TST TNNT1 MMP3 LMCD1 LAT2 MLPH ETS2 CEACAM5 CKB ADGRE5
TAX1BP3 BANP IL7R IFITM1 GSTM3 F12 MPHOSPH8 FZD5 GREB1 CCL5 KCNJ15 SC5D ESR1 EMX2 HOPX MRPL57 KRT8 SFRP4 CEACAM6 CXCL11 GATA6 TESK1 COMP GREM1 RNF125
LARS2 DTX4 MYB CXCL10 PCCA MSANTD2 TFF3 IFIT2 PTGER3 OLR1 SLCO4A1 ZNF165 DSP LMO3 PTS FOXN3 ELOVL1 ACAA2 APMAP CHIC2 PHACTR2 ALG8 CRISPLD2 AAMDC EIF2D
ZNF652 QPRT MYC FBP1 HK2 STK26 GPATCH1 CD300A NANOG AKT1 HPRT1 CDH17 SIDT2 UCHL3 SORT1 DHRS2 SLC16A6 CTNND1 ARG2 DSG2

Down-regulated or lower (248):
ABCA6, ABCG2, ACLY, ADA2, ADAM10, ADAM28, ADGRG6, ADGRL2, ADH1B, ADH1C, AGTR1, AHNAK, AKAP12, AKR1B1, AKR1B10, AKR1C1, AKR1C2, ALDH1A1, ANXA1, ANXA2, AP2S1, APOB, APOC3, APOD, APOH,
ARHGAP29, ARHGDIB, ASCL1, ASTN2, ATG3, ATP1A1, ATXN7L3B, AZIN1, AZU1, BAD, BASP1, BHMT, BMI1, BPIFA1, C1RL, C6, C7, CALD1, CANX, CASP2, CAST, CAV1, CAV2, CCND1, CD302,
CD59, CD93, CDC42, CDC50A, CDH19, CFD, CFH, CHAC1, CHI3L2, CHL1, CITED2, CLIC4, CNN3, COL21A1, COXFA4L2, CP, CSGALNACT1, CSTA, CTSG, CYFIP1, CYP2C18, CYP3A5, CYP4B1, DEFA4, DEFB1,
DEFB4A, DHRS9, DNMT1, DRC9, E2F2, EFEMP1, ELANE, EPHA3, EREG, EYA1, EYA2, FABP4, FABP5, FCGBP, FGB, FGG, FN1, FOSB, FOXC1, FSCN1, GABRP, GALNT14, GATM, GHR, GPC3,
GPM6B, GPR87, GRAMD1C, GSTA1, GYPC, HBB, HEATR1, HMGCS2, HP, ID3, IGF2BP3, IGFBP4, IGSF3, JPT1, KDELR1, KHDRBS3, KLF10, KLK6, KRT15, KRT5, KRT6A, KRT81, LAMA4, LAMP3, LGMN,
LMO2, LMO4, LPAR6, LTBP1, LTF, LUM, LY6D, MAB21L1, MAB21L2, MACF1, MAF, MAFB, MAGEA3, MAGEA6, MAGED2, MAPK6, MARCKS, MECOM, MGP, MIA, MPO, MPZL2, MS4A4A, MSMB, MT1E,
MTUS1, NCALD, NDNF, NDRG2, NR2F1, NR2F2, NRCAM, OGN, OLFM1, OLFML2A, ORM1, OXA1L, PAEP, PALMD, PCOLCE, PDE4B, PDGFD, PDIA5, PFN2, PIP4K2B, PIR, PKM, PLA2G2A, PLCB1, PLPPR4,
PLTP, PPP1R3C, PRPH, PRSS12, PRTN3, PSCA, RAB5C, RAD23B, RARRES1, RGL1, RGS13, RHOBTB3, RNASE1, RNASE2, RNASE3, RNASET2, ROBO1, RRAD, RUNX1T1, RUVBL1, S100A9, SCGB1A1, SELENOP, SEMA3A, SERPINA3,
SERPINA5, SERPINB2, SERPINB3, SERPINB9, SERPINF1, SET, SGCE, SGK1, SHC1, SLC2A5, SLC35E2B, SLC4A4, SRPX, STAR, STEAP3, STMN2, SWAP70, TACSTD2, TATDN2, TBX2, TCEAL9, TF, TFPI, TMEM100, TMEM255A,
TNC, TNFAIP2, TNFSF10, TP63, TPPP3, TRAF4, TRAM1, TSPAN1, TSPAN7, TTR, TUBB6, UBE2E1, UBQLN2, UBR5, UGT2A3, UGT2B4, VPS13C, VPS28, WWTR1, YME1L1, YTHDF2, YWHAE, ZBBX

Set: Aminobenztropine
